Organism: Rattus norvegicus
Source: Enrichr library DrugMatrix
Set type: genes differentially expressed in rat or human cells and tissues after a compound
Resource: https://ntp.niehs.nih.gov/drugmatrix/

Up-regulated or higher (296):
Cyp2f4 Serpina3n LOC100125365 Pck1 Pecr Hacl1 Tmem256 Mst1 Bsg Ces1c Cyp2c22 Hspa8 Eif2s1 Rbp1 Hnrnpf Clu Pccb Dram2 Klf15 Popdc2 As3mt Map2k5 Plg Psmd4 Dcxr
Proc Mbl1 Ccl22 Alcam Snrnp25 Timm10 F5 Fbp1 Atp5mf Slpi Rpl39 Furin Pabir1 C9 Nrbp2 Ece1 Mtarc1 Hadhb Tat Tns1 Cpq Herpud1 Folr1 Pnpla2 Alas1
Abhd2 Pfkfb1 Ugt2b15 Rps15 Asgr2 Os9 Cox5a Npm1 Adi1 Prlr Nptxr Nedd4l Cyp2e1 Nop53 Masp2 Pkdcc Usf2 Pold4 Fgb Hsd17b10 Emc6 Acadm LOC679725 Id2 Slc25a25
Adamtsl4 Eci3 Stat2 Psmb7 Fah Fmo5 Spp2 Tagln2 Fabp1 Hhex Lcat Nr0b2 Glyatl2 Pbld1 Swi5 G0s2 Rpl12 Pkp4 Capn15 Enc1 Sult1e1 Cldn3 Sult2a1 Cops9 Wbp2
Tarbp2 Ahcy Hp Tacr1 Il1rap Mag Ndufb10 Fmo3 Snw1 Ndufa3 Ephx2 Ftcd Psme1 Txndc15 Nme3 Amacr Fahd2a Ak3 Tmem223 Cpn1 Rnaset2 Sds Azgp1 Mfsd2a Slc38a2
Hcfc1r1 Stap2 Clta Anxa1 Trir Eif4a1 Cmbl Ube2b Fam120a Hspe1 Serping1 Hrg UGT1A6 Slco2b1 Abcc6 Lurap1l Nr1i2 Cfi Glod5 Rida Psmd3 Lamtor4 Rpl23 Acadl C3
Gk C4bpb Fetub Acd Psmb3 Serpina11 Net1 RT1-Da Atp1b1 Acox2 Lyve1 Clk4 Rcl1 Ibsp Tgoln2 Cenpi Klf9 Cpb2 Dnase1l3 Use1 Tnfsf12 Tsku Cfap20 Serpina3m Med1
Tpsb2 Abhd14b Cth Clic2 Wbp1l RGD1561181 Rab29 Psmc2 Agt Rpl10a Cops6 Stbd1 Pgm2 Fth1 Rpl29 Tmem14c Glyr1 Irf9 Hexa Adamts1 Ang Ctsh Btg2 Decr1 Insig2
Slc27a2 Sdc2 Vkorc1 Stmp1 Gadd45a Cyb5a Cpt1a Cdipt Slc6a13 Cyp1a2 Trak1 Pts Pigu Pon1 Pemt Rbm10 Slc22a18 RGD1563521 Rab11a Akr1c14 Slc25a30 Cbs Ppp4r3a Dmgdh Apoa1
Apoc1 Col14a1 Chka Helz2 Tcp1 Aox1 Lipc Bola1 Pdia5 Cyp4f6 Kdelr1 Sdf4 Apoa5 Ddx24 Selenbp1 Kynu Gstt3 Adora3 Psmb4 Baat Gsta2 Rps6 Gamt Cyp3a23-3a1 Chst10
Eef2 Rpl10 C4bpa Dgat2 Abcb11 Serpina3c Vtn Cpt2 Mat1a Psmc4 Hmga2 Nudt4 Inmt Micos10 Cyp3a18 Ehhadh Ebp Abcc2 Ier2 Creg1 Lsr Crot Nlgn2 Ebpl Srrm2
Lrpprc Per1 Adtrp Babam2 Rps17 Sorbs1 Hsd17b2 Tpcn1 Akr1a1 Tob2 Gls2 Sparc Srd5a1 Prelid1 Ppdpf Gck Brd2 Srsf5 Prph Sar1b Rnf130

Down-regulated or lower (304):
Sert1, Sub1, Dusp7, RGD1564906, Acaca, Cyp7a1, Acss2, Dnajc15, Hmgcs1, Nr1h3, Pah, Ppa1, Mdh2, Slc22a1, Cdo1, Tmed7, Ldhal1, Bzw1, Tln2, Skap2, Snx5, Serp1, Grn, Tubb4b, Ankrd13c,
Atp5f1d, C2, SULT1C1, Tmed10, Selenop, Ca3, Atp5mc1, Timm23, Cideb, Arl1, Ndufb5, Ssx2ip, Nqo1, Mrps5, Txn1, Carhsp1, Calm2, Apoo, Pcbp1, Anapc5, Cltc, Clpx, Haao, HSD3B, Manf,
Adss2, Nupr1, Sc5d, Tmed9, Ghdc, Comt, Ethe1, Tmem176a, Atp5f1a, Apoa2, Alb, Prodh2, Hsd3b7, Fabp7, Aadac, Sod1, Mgst1, Stt3b, Spcs3, Sypl1, Upb1, Gclm, Ephx1, Cyp2c11, Sephs2,
Kcna2, Gars1, Pfdn5, Dpyd, Immt, Mpc1, Bkgd, Lrp1, Slc40a1, Atp5f1c, Stmn1, Fmo1, Nsdhl, Akr7a3, Hmgn1, Ddc, Sdhb, Papss2, Hspa5, Cd74, Stac3, Atp6ap2, Tceal8, Sec11c, Akr1d1,
Itih4, Acadvl, Uqcrc2, Abhd8, Rps19, Ttn, Fam162a, Csad, Creld2, Abat, Sigmar1, Aldh6a1, Mgmt, Serpind1, Nfe2l2, Dnpep, Secisbp2l, Cyp51, Dctpp1, Tspan12, Yipf5, Fasn, Ndufa5, Cxxc5, Acat1,
Fbxw5, Acly, Xpo7, Tram1, Serf2, Map2k1, Mtarc2, Ttc13, Smpd1, Ssr2, Adprs, Idi1, Pdk2, Abi1, Nnt, CES5, Urah, Nt5e, Araf, Arhgef19, Tpt1, Mif, Cpd, Tsc22d1, Otc,
Pxmp2, Shfl, Rarres2, Pmvk, Dio1, Pgam1, Rrp7a, Slc38a3, Pdlim1, C1qb, Smad5, Rab38, Psmd5, Tuba1b, Tmem97, Pyroxd2, Nme1, Canx, Grhpr, Timm8a1, Maob, Cmpk1, Dpys, Glul, Ldha,
Sumo3, Ccl6, Serpini2, Esd, Itih3, Rps11, Prdx1, Mrps7, Katnbl1, LOC685548, Itm2c, P4hb, Tmem205, LOC302085, Msmo1, Tmbim6, Sars1, Sft2d1, Nipsnap1, Pacc1, Me1, Mrpl17, Vdac3, Reln, Cyp2c6,
Banf1, Tspan31, Pgap6, Ndufb11, Tmed2, Lypla1, Serpina10, Shmt2, Ugp2, Gc, Fbxo9, Eif4g2, Rps8, Slco1a1, Trnt1, Pdia4, Bckdhb, Hadh, Copb2, G6pc1, Psmd11, Hprt1, Enpep, Hao2, Nme2,
Tent2, Churc1, Ldhd, Orm1, Sod2, Ccz1, Nipsnap3a, Atp5po, Lamp2, Gdi2, Rpsa, Lhpp, Pttg1ip, G3bp2, Gucy1b2, Fkbp11, Gjb1, Nr1h4, Depp1, Slc19a2, Mvd, Lypla2, Psma6, Rps20, Psmg1,
Pnp, Gstm1, Gsta3, Asic3, Cavin3, Rnls, Ppp1r3c, Mrps35, Aldh3a2, Tfrc, Psmb9, Cisd1, Bet1, Ctsc, Rpl6, Ssr3, Copz1, Atp5pb, Psmc1, Atp5mc3, Cdc50a, Gclc, Hmgb1, Mtch2, Adh1c, Kank1,
C1qbp, Pdia3, Mrpl15, Phb2, Smim7, Perp, Hsd17b6, Btbd2, Gbe1, Vamp4, Erp29, Ceacam9, Avpr1a, St3gal6, Pgk1, Retsat, RGD1565157, Ei24, Gnmt, Adra2b, Nrep, Slc25a10, Jtb, Apcs, Cdc42,
Cdh1, Fads2, Acsl3

Set: Niacinamide-750 mg/kg in Water-Rat-Liver-1d
